CTEP
Homo sapiens, Enrichr library LINCS L1000 Chem Pert Consensus Sigs

Set type: genes differentially expressed after treatment with a drug or compound
Resource: https://maayanlab.cloud/sigcom-lincs/#/Download

Up-regulated or higher (241):
CD3E, ISCU, SLC26A2, S100A10, AMZ2, CLIC2, ADO, CD81, GSTA1, ARHGEF10, SFTPC, HOXC6, DUSP22, ABHD10, RAB21, PLN, HSPH1, CXCR5, CYP27B1, TCF7, ARMCX6, HMGA2, SLC6A15, PCNA, PAPSS2,
TFF3, PHYH, SLC7A7, CXCL9, TTC19, HIRA, TMC5, ALOX15, CD79A, IKZF1, S100B, MLXIP, ADH1B, CCL22, LPCAT1, ITGA3, PRKCA, CHGB, SEL1L3, YPEL5, DEXI, GSDME, HS3ST1, SLAMF1, HEBP1,
BPIFA1, SPIB, IQGAP1, TMEM230, F8, E2F2, CD52, RAI14, TNFRSF9, ABCA3, CCR7, CP, ATP8B1, DPYSL2, ALDH1A3, FZD2, SNX11, RNF125, ITGAE, SULT1C2, IKBKE, LAMP3, TIMM22, RPS6KA2, NVL,
BCL2L14, MAOB, AKT3, ZNF652, DLST, MVP, LRRC37A3, CRNKL1, IL18, MLH1, CD1E, RNF167, NQO2, MPHOSPH8, TMSB15A, PSIP1, HAUS4, RMI1, DEK, RGS13, SLC1A1, TRPM4, PRIM1, NKX2-2, IL2RG,
GPRASP1, LPL, ECI2, VAT1, CCL19, COL4A1, CCL5, CARHSP1, MPDZ, CCDC92, MAN1C1, BPHL, DPYSL3, UBE2G1, BEX3, SCGB1A1, UAP1, MS4A1, MAOA, BCL7A, ALDH5A1, QPCT, KLRC3, AMACR, KCTD5,
PODXL, INSM1, CXCL13, CD40, MICAL2, LIG1, CST7, FOXO1, NPIPB3, SYT17, RAB13, AMIGO2, GNAS, CHIT1, C4BPA, ZNF264, ARL2, FCMR, CRABP1, RNF130, HOXB7, CRIP1, MGST3, RAMP1, FAF1,
CD8A, METRN, MMP12, CD2, MYH11, IDO1, UBE3B, BCHE, PYCR1, PXN, PDZK1IP1, MKNK2, DOCK4, CYP4A11, PXDC1, EFNA5, COL6A1, COCH, ST6GAL1, DHRS7, ASAP1, RXYLT1, BICD1, LTBP2, GANAB,
RALGDS, IRF4, VIM, MALT1, CDYL, BAG3, HSD17B6, CSRP1, FBP1, SLC37A4, PACSIN3, NOX1, SPINT2, ARMCX2, CARMIL1, PLA2G7, MXRA7, SOX11, SMURF2, CEP57, ITPR3, GPNMB, EHMT2, POLR2I, TRMT2B,
MNS1, MYH10, RRAS2, RRAGD, EEIG1, SRD5A1, ECHDC3, ATP5MC2, SIRT5, CRYM, ARHGAP44, RAP2A, VDAC1, YBX3, EIF2S3, ACOX2, MMP9, MIA, RPP38, DAXX, ADAT1, SLC24A1, PLCB4, RGS1, TGM2,
GTF2H3, TMEM243, ST13, TSPAN8, ADAMDEC1, MPO, ACTB, PENK, ALDH2, GALNT12, CCL21, P2RX5, GPER1, NETO2, ACTG2, CHP1

Down-regulated or lower (247):
ABCC5 ACAT2 ACKR3 ADAMTS5 ADCY1 ADD3 ADH5 AKR1C1 AKR1C2 AKR1C3 ANPEP AOC1 AOPEP APOBEC3B APOLD1 ATF3 AZGP1 BCAM BNIP3 CASP1 CASP10 CBR3 CCL2 CCL20 CCN2
CCN3 CCNE1 CDH6 CEACAM1 CEMIP2 CFH CFI CLEC2B COL1A2 COL3A1 COL4A5 COL5A2 CORO1A CPB1 CPE CPVL CRABP2 CTH CTSC CX3CR1 CXCL12 CXCL14 CXCL2 CXCL8 DACH1
DCLK1 DDX18 DEFB1 DHRS2 DKK1 DLC1 DLG5 DLK1 DLX2 DNAJB2 DPP4 DSC2 DYRK3 EFNB2 EGR3 ELL2 ELOVL5 ELOVL6 EMX2 ENO1 EPHA4 ERBB4 ESR1 FABP7 FASN
FGFR3 FKBP1B FOSB FOXC1 FST FZD10 GADD45A GATA3 GBE1 GCH1 GCLC GCLM GIMAP6 GJA1 GLA GLDC GMFG GNA15 GNAI1 GOLT1B GPC3 GPR37 GPX2 HACD2 HBD
HBEGF HES1 HILPDA HK2 HLA-DQA1 HOXA11 HPSE HSPA4L HSPA6 IARS2 IGF1 IGFBP3 IGFBP4 IGFBP5 IGHMBP2 IGSF3 IL11 IL6 INAVA INHBB INSIG1 ITGB1BP1 ITIH5 ITM2C KCNE4
KLK10 KLK5 KLK6 KLK7 KLK8 KRT14 KRT23 LEF1 LGR5 LPAR6 LST1 LTBP1 LXN LYN LYPD3 MAFB MAGEA1 MAL MDK MEIS2 MET MINDY1 MMP1 MMP3 MYLK
NAMPT NCF4 NDC1 NHERF1 NMU NOSIP NOTCH3 NQO1 NR2F1 NR4A2 NRIP1 NSDHL NTRK2 OSR2 P3H2 PALMD PCTP PDCD10 PDGFC PDZK1 PECR PELI1 PER2 PERP PGD
PHTF2 PIEZO1 PLAC8 PLCB1 PLK2 POGLUT2 PON2 PPIF PPP1R3C PRDX2 PRDX4 PRPF4 PSMB10 PTGER4 PTN PTPRN2 RAPGEF3 RBP1 RCAN1 RER1 RND3 RNF128 RORA RPS4Y1 RPS5
RRM2 RTN2 S100A4 S100P SCD SCGB1D2 SELENOP SERPINA1 SERPINI1 SIK1 SLC14A1 SLC25A13 SLC2A1 SLC2A3 SLC35D1 SLC39A6 SLC6A8 SMPDL3A SPTSSA STC2 SV2A TACSTD2 TBC1D9 TBX3 TCN1
TES TFAP2C TFRC TGFB2 THBS1 TICAM1 TIPARP TJP2 TLE4 TM4SF1 TMEM14A TMEM45A TMT1A TNFSF10 TNS3 TOB1 TPPP3 TRPS1 TYMP UBA7 UCP2 UGDH
